Organism: Homo sapiens
Source: CM4AI KOLF21J CRISPRi Gene Perturbation Atlas, Harmonizome

Up-regulated genes (230):
NOX1, S100B, ATF3, IFT25, ZNF626, TMOD4, SIX6, ENTHD1, SHISA8, BTBD16, DYNAP, ALOX5AP, PLEKHH1, MEP1B, UTP18, CELA1, ACOT1, C2CD4B, GPR12, OR2A25, TMPRSS11A, TMPRSS6, HS3ST6, SDSL, ADGB,
CRYBA1, SH2B3, TRAF3IP3, CLEC18B, RSKR, SPINT3, SYCE3, ZNF12, POSTN, VWA8, RHOJ, ADRB2, TENT5D, ADAM29, MAEL, OR2T8, SLITRK1, AP5S1, ARV1, MINAR2, CNTD1, VWC2L, PVALEF, OR56A3, MAS1,
NRARP, WNT2, FABP1, CCNB3, MYPN, RHOBTB1, HPGD, OR52N2, RNF39, NFATC2IP, HIGD1B, OR6B1, SEZ6, MYLK3, CORO2B, ENTPD8, IL21R, OXGR1, CACNG2, PPA1, UBE2G2, DMP1, SMKR1, MPPED2, BAHCC1,
KCNK18, NUTM2G, TEX26, NDP, H3C2, RGS12, GPC3, CHRNA10, OR2A7, CERS2, MTURN, HSPA1L, BMP2, GSC, SLC46A3, SPINT4, MDN1, PPP1R12C, SIAH3, PABPC4, MSI2, CYS1, CBX4, WFDC8, GNL3L,
PLEK2, DNAAF6, FITM1, B3GNT2, CCDC158, XPR1, CLNK, KRTAP5-11, PEBP4, ACKR2, SOS1, SLC22A14, TNFRSF6B, DYDC1, COX6A2, RLBP1, OR6C75, TMPRSS5, OR3A1, MROH7, KBTBD2, HTRA4, MAGED4, TNN, ACRBP,
AGTR1, LY6H, BBS12, FER1L6, PFDN6, CHRFAM7A, MITF, CIMAP1B, ERC2, ACSM1, GPNMB, DCUN1D4, SP6, CD34, FRK, GPRASP3, SKI, EPB42, UNC5D, CD19, INHBE, C20orf144, FEZF2, LRRIQ4, FABP12,
ORM2, CYP2D6, LBHD1, PODN, STRIT1, GOLGA8N, TMEM88, PCDHB5, FADS6, ITK, APOBEC4, PCDHGA4, CRTAC1, THPO, TLE6, ARMC1, SCN3A, HSD3B7, SMCO3, ERVH48-1, BPIFB1, PFAS, LRRC56, ABCB5, GYPB,
CXCR3, C4orf17, TDRD6, TCIRG1, KRTAP13-4, MPIG6B, THSD1, CCDC121, NOG, UBQLNL, SLC67A2, SCRT2, PATE1, VAPB, PRIM1, MS4A6E, GPR149, SPP2, TMPRSS3, NAIP, FOXD1, HSD17B13, KYNU, TLCD2, DLX4,
GCKR, LDHC, KIAA0319, PSORS1C1, KCNF1, PKP1, PXT1, SPATA31C1, PRODH, CSTA, CX3CR1, CTSS, TMEM191C, ZFP42, ADAMTSL2, MID1, BCKDHA, CSAG3, GPR22, NLRP7, QRFP, TTLL8, CD69, GRAP2, MORC1,
ITSN1, FOXN4, NPFFR1, BRDT, ITGBL1

Silenced gene: KLK5
